Gene list: CPC006 HA1E 6H-ci 976-80.0
Species: Homo sapiens
Database: Enrichr library LINCS L1000 Chem Pert
Set type: genes differentially expressed after treatment with a drug or compound
Resource: https://clue.io/

Up-regulated or higher (38):
- ABCA4 (ATP binding cassette subfamily A member 4)
- ABCA5 (ATP binding cassette subfamily A member 5)
- ABCA6 (ATP binding cassette subfamily A member 6)
- ADCY2 (adenylate cyclase 2)
- ADH5 (alcohol dehydrogenase 5 (class III), chi polypeptide)
- ALG8 (ALG8 alpha-1,3-glucosyltransferase)
- APBA1 (amyloid beta precursor protein binding family A member 1)
- APEH (acylaminoacyl-peptide hydrolase)
- APOBR (apolipoprotein B receptor)
- ASMTL (acetylserotonin O-methyltransferase like)
- ASRGL1 (asparaginase and isoaspartyl peptidase 1)
- BICC1 (BicC family RNA binding protein 1)
- C2CD5 (C2 calcium dependent domain containing 5)
- C5 (complement C5)
- CCDC144A (coiled-coil domain containing 144A)
- CCKAR (cholecystokinin A receptor)
- CDHR1 (cadherin related family member 1)
- CEP76 (centrosomal protein 76)
- CPD (carboxypeptidase D)
- CRBN (cereblon)
- CREB1 (cAMP responsive element binding protein 1)
- CYP4F11 (cytochrome P450 family 4 subfamily F member 11)
- DHX9 (DExH-box helicase 9)
- DLEC1 (DLEC1 cilia and flagella associated protein)
- E2F4 (E2F transcription factor 4)
- EPHA3 (EPH receptor A3)
- ERLIN1 (ER lipid raft associated 1)
- FSTL3 (follistatin like 3)
- GRID2 (glutamate ionotropic receptor delta type subunit 2)
- GRN (granulin precursor)
- ITFG2 (integrin alpha FG-GAP repeat containing 2)
- MNAT1 (MNAT1 component of CDK activating kinase)
- PAX4 (paired box 4)
- PLCE1 (phospholipase C epsilon 1)
- PLS1 (plastin 1)
- PTK2B (protein tyrosine kinase 2 beta)
- RBM15B (RNA binding motif protein 15B)
- UBE2C (ubiquitin conjugating enzyme E2 C)

Down-regulated or lower (16):
ANO10, APRT, CEP57, ZNF821, P4HA2, TP53BP1, INTS9, EGFR, ARID1A, ANAPC5, FZR1, AMN, AHCYL2, LMX1B, ODR4, LDAH
